Organism: Homo sapiens
Source: Enrichr library HDSigDB Human 2021
Set type: gene signatures collected for Huntington's disease research
Resource: https://www.hdinhd.org/

Genes (30):
ATP5F1C, ATP5MF, ATP5MG, ATP5MGL, ATP5PB, ATP5PD, BCKDK, BCL7C, C1QBP, CKMT1A, CKMT1B, DBT, DLST, DNAJA3, HADHB, HSPA1A, HSPA1B, HSPA1L, HSPA2, HSPA9, MAPK1, PKM, POLR2E, PPP2CA, PRDX3,
PTCD3, SLC25A5, TFAM, UQCRC2, VDAC2

Gene list: Drp1 Binding Mitochondrial Proteins In Neurons Derived From HD patient-iPS Cells PMID30914652
Study: PMID:30914652
